Hdac5 Eccaper Pdac Scramble GSE149127 1
Mus musculus, Enrichr library RNAseq Automatic GEO Signatures Mouse

Study: GSE149127
Set type: genes differentially expressed between conditions of a GEO RNA-seq study

Up-regulated or higher (250):
Abcg1, Abhd2, Acadm, Acot13, Adcy7, Agpat3, Aif1l, Aldoc, Ankrd40, Ano8, Aplp2, Arf4, Arhgef10, Arhgef10l, Arhgef7, Arl6ip5, Armc8, Auh, Baiap2, Bak1, Bmp2k, Btd, Btg2, Calr, Casp3,
Casp7, Cav2, Ccdc80, Ccl9, Ccn1, Cd81, Cd82, Cd99l2, Cdc37l1, Cdk19, Cep68, Chfr, Chm, Clip1, Col18a1, Col1a1, Cpeb3, Csrnp1, Ctsz, Cttnbp2nl, Cxcl10, Cxcl11, D5Ertd579e, Dnajb11, Dusp14,
Egfr, Egr1, Eif2ak3, Epb41l2, Erap1, Erfe, Erlin2, Erp29, F2rl1, Fam120a, Fam222b, Fam234a, Fbxo15, Fbxo34, Fcgr4, Fdps, Filip1l, Fndc3b, Fyco1, Galnt7, Gba2, Gbp2, Gbp5, Gchfr, Glipr1,
Glipr2, Gm14137, Golm1, Gpd1, Gpd1l, Gramd2b, Gsap, Gsn, Gxylt1, H2-D1, H2-K1, H2-K2, H2-Q1, H2-Q4, H2-T10, H2-T11-ps, H2-T13, H2-T23, H2az2, Habp4, Helb, Hmgcs1, Hmgn3, Hspa13, Ifngr2,
Igf2bp3, Il17rc, Il34, Insig1, Irf1, Itgb2, Junb, Rbp2, Klhl30, Lactb, Lamc3, Lasp1, Ldlr, Lif, Loxl2, Lpcat3, Lpin1, Lpin3, Lpxn, Lrig1, Lsm12, Ltbp1, Manba, Mapk6, Mapk8ip1,
Mat2b, Mdh1, Met, Mfge8, Mgat5, Mink1, Mospd2, Mov10, Mprip, Mrip-ps, Msantd5f10, Mtap, Mtmr1, Mtmr11, Mtss1, Mvd, Myl12b, Mylk, Myo1e, Nes, Nfkbia, Nherf1, Npepps, Cnp, Ntn4,
Nudt13, Oit3, Ostc, Pafah1b3, Parp12, Pcolce, Pcyt2, Pdp1, Pgm2, Phka2, Pkd1l1, Pkhd1, Pla2g6, Plekho2, Plin3, Plscr1, Plvap, Pmvk, Pnkd, Pnp, Pnrc1, Ppp1cc, Ppp1r12b, Prkci, Psmb10,
Ptpn13, Pttg1ip, Pwwp3b, Pxdn, Rab33b, Rabl6, Ralb, Rap2b, Retreg1, Rgs10, Rhof, Rigi, Rrad, Sbno2, Scd1, Scd2, Scel, Scrn1, Sec14l1, Sectm1a, Septin2, Septin9, Serinc5, Serpinh1, Sertad3,
Sgcb, Sh3d19, Shb, Sipa1, Skida1, Slamf8, Slc35d2, Snapin, Snx7, Sparc, Spata4, Srebf1, Add1, Stom, Tacr3, Tap2, Tapbp, Tbc1d8b, Tcp11l2, Tgfb2, Tgfbr2, Tlr4, Tm4sf1, Tm4sf4, Tmem170b, Tmem176a,
Tmem176b, Tmem183a, Tmem184c, Tmem229b, Tmem41b, Tnfaip3, Tnfrsf9, Tpcn1, Tpgs2, Tram1, Triobp, Trpm6, Ttyh2, Tulp3, Tusc3, Txnip, Ube2l6, Vsig1, Wipi1, Wnt10a, Zfp217, Zfp36l1, Zfp568, Zmynd8

Down-regulated or lower (250):
2300009A05Rik, 2310011J03Rik, Ackr5, Acy1, Adh1, Aen, Agpat5, Akr1b8, Akt1s1, Angptl6, Ankrd26, Aoc2, Apoe, Aqp9, Areg, Arfrp1, Arhgap4, Ascc2, Atp1a1, Atp2a3, Avil, B3galnt2, B4galnt2, Banf1, Bend3,
Bend6, Bzw2, C1qbp, C4b, Ca6, Camsap2, Ccdc137, Ccdc24, Ccdc57, Cdk10, Cox6a2, Creg1, Cyb5r1, Cyp2ab1, D16Ertd472e, Dhodh, Dlg2, Dlx2, Dnase1, Dnmt3l, Dpp8, Drc3, Eef1e1, Eif4a2, Epn2,
Erlin1, Fau, Fbxo21, Fbxo45, Fth1, Fzd9, Gch1, Gclc, Gdap1l1, Gfer, Gm10275, Gm10557, Gm12012, Gm15500, Gm18609, Gm20537, Gm28661, Gm28778, Gm5977, Gnl3, Gstp1, Gzmm, Hdac4, Hdac5, Id1,
Imp3, Ikbkg, Ivns1abp, Sco1, Klhl26, Lcn2, Lmf1, Lpin2, Ltbp4, Mafg, Mal, Mamdc2, Maz, Mcrip2, Med22, Mettl2, Mettl22, Mex3d, Mipol1, Mrm1, Mrps10, mt-Co3, mt-Nd3, mt-Nd4l, mt-Nd6,
Mtr, Mtrr, Naxd, Ndor1, Niban3, Nif3l1, Nip7, Nme2, Noa1, Nob1, Noc3l, Nol9, Nop56, Npm2, Nrip2, Nt5dc3, Nup153, Ogt, Id3, Ostn, Otog, P2rx3, Pabpc4, Parvg, Pcgf6,
Pdrg1, Pdzd7, Pfas, Phykpl, Pla2g4a, Plcl2, Plek, Pole4, Polr3a, Ppef2, Prkab2, Prl2c3, Prss12, Ptgdr, Ptpru, Pum3, Pus7, Pusl1, Pycr2, Pycr3, Qtrt2, Rad9a, Rangrf, Rccd1, Recql4,
Recql5, Rexo5, Rgs19, Rnaseh1, Rnft2, Rpia, Rpl13a, Rpl3, Rpl31-ps8, Rpl32, Rpl35a, Rpl9, Rplp1rt, Rps13, Rps15a, Rps18, Rps18-ps6, Rps19, Rps23, Rps23-ps1, Rps3, Rpusd4, Scarb2, Sec31b, Setd6,
Sfi1, Sgf29, Sh2d6, Simc1, Slc19a1, Slc1a7, Slc20a2, Slc23a3, Slc25a22, Slc29a1, Slc35f6, Slc35h1, Slc37a2, Slc39a11, Slc39a14, Slc7a3, Slc7a5, Slc9b2, Slit2, Slx1b, Smim26, Smox, Snapc4, Soat1, Srcap,
Sspo, Stard5, Stau2, Stbd1, Stk32a, Surf2, Surf6, Taf1a, Taf1d, Taf7l, Taldo1, Tedc2, Telo2, Tenm4, Tgif2, Thada, Thap4, Thyn1, Tma16, Tmem186, Tmem190, Tmem216, Tmem238, Tmem80, Tpd52l1,
Trappc4, Trim11, Trmt1, Trmt61a, Tti2, Tubb4a, Tulp2, Txnrd1, Txnrd3, Upf1, Utp14a, Utp20, Vps39, Vti1a, Wdr12, Wdr73, Whr1, Wiz, Zbtb35, Zfas1, Zfp180, Zfp280c, Zfp57, Zpr1, Zyg11b
